# GSE154936 3 V 4 REMDESIVIR HUMAN

Organism: Homo sapiens
Source: Enrichr library RummaGEO DrugPerturbations 2025
Set type: genes differentially expressed after treatment with a drug or compound
Resource: https://rummageo.com/

Down-regulated or lower (815):
LETM1, DNAJC11, PCYT2, IMP4, NONO, TBCCD1, NMRAL1, C16orf89, STK26, LYRM2, APEH, COX20, H1-2, ENTPD1, XRCC2, GCSAM, CATSPERB, GRWD1, CINP, ZNF722, GPLD1, ZNF578, PROCR, C9orf43, ALDH1B1,
PALB2, SLCO1B1, CENPH, UBE2S, ZNF593OS, ZNF852, DDX10, IPO13, SSR1, SLC2A14, PELP1, QTRT2, BZW1, TYRO3, HEATR5A, TBL3, TMEM129, CENPS-CORT, SPEF2, DMBX1, ZC3H15, ZNF382, CIAO1, RAB36, SUMF2,
CUTC, FKBP5, SLC27A4, DHDDS, RRP7A, PFDN6, WTAP, FTSJ3, MRPL21, MDM4, GFER, MAT2A, TMEM106C, DCK, RBM14-RBM4, DNLZ, CBX3, PLLP, CCDC127, VEZT, ZNF254, SMC5, FASTKD2, RBM28, MYO1E,
ZNF696, SAPCD2, PYURF, NOTO, NLRP2B, SLC9A3, SPATA33, TMX3, PDAP1, EIF4A1, MRI1, YEATS4, METAP1, GTF2H2, ZDHHC4, DIS3L, TOE1, KNOP1, THAP3, CSPG4, ZNF202, H2AC19, GTPBP10, BASP1, SMUG1,
LYRM7, HNRNPD, CES3, FOXP3, FDXACB1, SURF4, PDLIM7, ZNF544, SDR42E1, CCDC150, FPGT, RNASEH1, SRSF3, MRPL50, PUSL1, TGFBR3, SLC7A14, FKBP4, SPOUT1, EHMT2, MIS18A, HTATSF1, RELT, RANGAP1, TRMT2A,
MRRF, TBC1D32, ERN2, ZNF85, TMEM116, OR2A42, ZNF500, THADA, CHST9, CARHSP1, HDHD2, PABIR3, PMM2, CCDC9, KIF3A, PIGY, TMEM14A, SRRM5, DFFA, CDH15, ANO1, PGP, DIMT1, ATG4D, THG1L,
TADA2A, NANOS1, ADSL, RFC3, SRP72, HEMK2, ANAPC5, DCAF17, SRCAP, C15orf40, EEF2K, TPD52, CTNS, XKR8, PAF1, CYB5D1, ZNF33A, CCZ1B, EXOSC4, TTC4, MED7, SLC24A1, RANBP1, CEP295, IFT56,
AARSD1, FANCC, RBM10, LMNB2, GTF2H5, POLK, MAMSTR, DSN1, IPPK, SMOX, MAP2K7, ADAM29, WDR5, C19orf53, RRP8, ZNF761, IPO5, SERBP1, TAF15, ALKBH4, TNS4, SLC16A1, EWSR1, HSPA5, ST3GAL2,
C6orf62, ZRANB2, NOP14, ZNF275, PYCR3, NPM1, NCAPH, LMNB1, ENDOD1, PHKG1, SRPRB, MRPS17, HSH2D, ZW10, ANO5, ERCC6L, SENP1, PRKD2, ALKBH2, CDC7, HDLBP, C1QTNF3, NLN, SPDL1, DCUN1D5,
EMG1, MRPL32, PAGR1, TTLL4, DBF4, HS3ST1, ZFR, THRAP3, ZNF649, PTGES3, RPUSD1, ELP6, SAMD11, DUSP19, ZNF490, ACYP1, OXGR1, EPB41L4A, ST8SIA6, SULT1C4, SNAPC5, AICDA, KHSRP, TUBA1B, GTF3C6,
AKIP1, SMC6, NOL10, PTPN11, DNAJC19, TASOR, SNX18, PRR5, FJX1, ZBTB45, HAUS5, RPP25L, COA7, RNF187, NUDT3, IFT57, OGFR, STK39, CYB5R5, GINS1, ITPK1, MIA3, TRMT61B, TIGD5, VPS4A,
SH2D6, PAK1IP1, NAP1L4, ABCC4, XPO5, HAUS3, POGK, CYBC1, NTHL1, PACS2, DNAJC16, TM4SF19, EXOSC6, MS4A10, TIPIN, SKIC8, MORN1, SRSF6, POMZP3, PARN, TRAF7, ZNF680, HSPD1, ARL3, PLAA,
SBDS, MMP24, UNG, TAF1, PET117, XRCC3, MLXIPL, TMEM209, PPAN-P2RY11, ITGB3BP, CEP192, RCCD1, HPS4, AGBL2, PPP3R1, PPCS, GEMIN6, CIMIP2A, DUOXA1, MAB21L2, ABCD3, RABL3, CDH13, IGFLR1, WDR82,
GPAT3, HLF, ALKBH5, BTBD3, FBXO41, RHNO1, AGL, PUS7L, RSPH9, HTR2B, TRAM2, INTS13, RITA1, NOP56, PLPP6, ALG6, USP7, SLC19A1, AFG3L2, DOCK6, CLSPN, SNRNP25, EIF4G1, KIF4A, JMJD8,
TIMCC, UFL1, POLR1G, TCHP, TULP3, CCT6A, MED12, RPL41, INTS11, UBE4A, POLR3K, SCRG1, ZNF665, SNX5, METTL1, NPR2, METTL8, MYO15A, ZFP1, ABRAXAS1, IVD, MAP4K2, NUP62, HYOU1, NCF1,
HNRNPA1, POLR2D, MRPS18B, SMIM8, ADRA1A, CTBP1, MPHOSPH10, JRK, BCKDK, PELI3, THAP7, DDX39B, NSUN5, LRIG1, DPF2, ZNF623, TESK2, DDRGK1, RBFA, LY6G5C, FKTN, DCTPP1, PIGP, ZNF215, PIGR,
FIGNL1, ZNF619, MKS1, AMDHD2, TMEM102, RNF32, SLX9, POLR2C, DGKZ, GGCX, PSRC1, NPRL3, MESD, RCAN2, POLA1, PTRH1, GNL3L, MEX3A, EXOC7, MED16, DPY30, BOP1, CYP8B1, ZNF527, RCAN3,
USPL1, FAM217B, SSB, ZHX3, CDT1, SLC38A10, NCBP2, RNF43, NELFE, CDC16, SAMD1, POP5, CANT1, TSEN2, PYM1, MSL3B, GSTM3, LRRC74B, CSF2RA, UIMC1, BOLA3, MRFAP1L1, NLE1, TUBB, ARHGEF19,
AIMP2, CCNF, PHF6, ZNF594, DGKQ, ERI2, KCNAB2, HSPBAP1, SRSF5, PMEPA1, EEF1AKMT1, HNRNPR, MRPS31, CDC73, PPIB, ZNF346, GABRA1, LRRC45, RBM12, LZTS3, EXOSC2, RUFY1, PLEKHN1, COG2, HMGB3,
SCRN2, CEP250, ARFRP1, PRRC2A, NFYA, TIMELESS, DYNLL2, MALL, SLC25A11, ICE2, RAPGEF4, HNRNPAB, BRICD5, SPC25, LAS1L, SCN9A, OGG1, DCLRE1A, DDX54, NEK3, TCEANC2, NAE1, PWWP3A, BLM, CTCF,
XRCC1, CALM1, C17orf58, METTL15, EP400, ABCF2, SH3TC2, TACO1, SNAP29, LRRC14, GEMIN8, E2F8, C2orf69, DDX3X, GDF6, PUM3, RARG, SMARCC2, EIF3G, IFT22, ZBTB24, SALL4, KLRK1, WDR76, OGFOD3,
ING5, MORN3, THAP12, NUFIP1, DBR1, KAT14, MRPL16, ATPAF1, JMJD4, SET, PPM1G, SNAP47, LTV1, PRKCA, TIMM8A, IFT88, NOP9, RAI14, AASS, MCM8, ATAD3A, KDELR2, PGAP2, ZNRD2, COA4,
DNAJC5, GALNT17, ZNF296, PITX1, CCDC152, POLR1A, DYNLT2, KIF11, JPT2, OSTC, CD8B2, L3MBTL2, DNASE1, BLTP2, DUS1L, H1-4, MATCAP2, ABHD1, TSLIG3A, P3H4, CHD1L, NUP210, RPP38, CHTF18, HDDC3,
IFT27, THOP1, LDHD, PGLYRP3, IQCE, LGSN, SURF6, HGH1, ACBD6, NDUFAF3, A2ML1, GEMIN7, MRPL57, TRMT61A, FSIP1, SSRP1, UTP11, SSBP1, DIAPH1, MYOZ3, H2BC4, FAM120C, B3GALT6, DHODH, FAM156B,
RNF214, LARS1, ISCA1, EEFSEC, LUZP2, IWS1, MRPL35, TM4SF20, TBC1D16, UNC119B, UBE2G2, ERVV-2, HERC2, ARL5A, LSMEM2, LTBR, KLHL12, CPB2, EXOSC9, UGGT1, RAD51D, BOLA2-SMG1P6, ZSCAN2, RPP40, ZNF747,
THAP5, DDX56, CD200, NSMCE4A, NSUN2, ANKEF1, PTMA, MGRN1, AP5B1, RD3, FLII, RMND5B, RPGRIP1L, NFATC2IP, WDR7, DCAF16, AASDHPPT, BORA, SLC14A1, PRUNE1, ZNF662, LDHA, SMIM15, LDHB, SZRD1,
CHGA, MAP3K4, ANKRD26, AP1G2, NOL6, RBMXL1, FBH1, SARS2, TRDMT1, SLC25A2, DNAJC2, CCT5, DPP6, GATM, TMED1, MCM4, COQ2, PLPP2, DDX28, RBL1, TBC1D22A, KIF15, INPP5E, MRTO4, BAIAP3,
CTPS1, TRIM16, PEX16, ANKRD46, ZBTB39, CTAGE8, STX17, NOC4L, NPRL2, POLR2I, C6orf89, SYMPK, LACTB2, ACSF3, GPR65, ARMH1, NAT10, SLC25A15, SNX17, C8orf82, TRIM41, KPNA3, LIMK1, MOCS2, XXYLT1,
ARTN, CSKMT, MSH6, SFXN2, ZNF473, ADGRG2, PMS1, TSNAX, MRPS34, P2RX4, SCOC, EIF4E, C5orf24, TMEM181, TRMT11, PWP1, ZNF99, ATXN7L3, C12orf43, CLPB, RFXAP, AGAP9, DUSP18, AP5S1, HILPDA,
CLN6, KIF21B, SMCR8, NMUR1, SMIM12, TUBGCP5, EIF2B3, ZNF180, ANGEL2, ASTE1, KIF6, PFDN4, SLC38A12, MIS18BP1, NAXE, UBL7, ERMARD, RPL6, EPRS1, POFUT1, SPATA6, CD209, ZNF738, TXN2, DNAAF4,
TEFM, BNC2, SENP8, EEF2KMT, COG8, TRIM14, PKNOX2, IPO4, ZNF639, DRG2, CISD1, PRPS1L1, ZBTB46, TTLL12, LRRC28, SCO1, C9orf78, ENPP4, SMARCA4, C1QL3, RIOX2, MCM9, RRM2, GEMIN4, RNF31,
CCDC134, C11orf71, ART3, RRP1B, TTC12, ANAPC15, RER1, ANP32B, CHRNA5, CD96, NOL12, ENTR1, TCF19, SLC25A33, NUDC, TMEM220, CHAMP1, MRPL9, ACTL6A, NRF1, PNO1, H3C7, UXS1, CIZ1, RFX2,
NDOR1, SKAP1, HSPA8, NRBP2, CYB561, ARHGEF39, THEM4, ACOD1, PUS7, TEDC1, BAG1, GMPPB, CHLSN, DGCR6L, GCNT1

Study: GSE154936
